Organism: Homo sapiens
Source: Harmonizome dataset Tahoe Therapeutics Tahoe 100M Perturbation Atlas
Set type: drug perturbation
Association: gene-drug perturbation associations by differential expression of gene following drug perturbation
Measurement: gene expression by RNA-seq

Increased expression (100):
MYH9, HSP90B1, HSPA5, LAMC2, YWHAZ, TMSB4X, ITGA2, ASPH, LAMB3, HNRNPH1, CALM2, DSPP, CALR, PLEC, HMGB2, ATP1B1, SDC4, KDM3A, HSPA8, PTMA, HSP90AB1, PGK1, MSN, NPM1, PABPC1,
FN1, NAMPT, AHNAK, HNRNPA2B1, CANX, HIF1A, EIF1, DSCAM, CTNNA1, RAD21, TACSTD2, LMO7, PJA2, CTNND1, HNRNPU, PPP1R15A, ELF3, SPTBN1, HNRNPA1, ARL6IP1, APP, PLOD2, MYL6, STAT1, ERRFI1,
ITGB1, CTSB, CSDE1, SFTPA2, LAMC1, ENO1, OGA, SAMD4A, PDIA4, NUMA1, SPTAN1, EXT1, RPL3, MYO5B, CTNNB1, USP9X, RAD23B, ERO1A, MARCHF6, NAV2, ANLN, TOP2A, TMED9, H1-4, YWHAG,
ARHGAP5, RPL4, HILPDA, APLP2, KLC1, EZR, HUWE1, CTTN, SQSTM1, PRKDC, TPI1, HDLBP, UBR5, PARP14, CALU, CLDN12, MT2A, HNRNPR, PPP2R2A, YWHAE, G3BP2, BZW1, EIF4H, AHNAK2, TPT1

Decreased expression (100):
- POTEF (POTE ankyrin domain family member F)
- NDRG1 (N-myc downstream regulated 1)
- GAPDH (glyceraldehyde-3-phosphate dehydrogenase)
- HMGA1 (high mobility group AT-hook 1)
- FTL (ferritin light chain)
- TSC22D2 (TSC22 domain family member 2)
- FTH1 (ferritin heavy chain 1)
- TMSB10 (thymosin beta 10)
- GRB10 (growth factor receptor bound protein 10)
- IGFBP3 (insulin like growth factor binding protein 3)
- RPLP1 (ribosomal protein lateral stalk subunit P1)
- KDM5B (lysine demethylase 5B)
- KMT2E (lysine methyltransferase 2E (inactive))
- RPL30 (ribosomal protein L30)
- RPL9 (ribosomal protein L9)
- RPL35A (ribosomal protein L35a)
- ANXA2 (annexin A2)
- RAB7A (RAB7A, member RAS oncogene family)
- PTK2 (protein tyrosine kinase 2)
- RACK1 (receptor for activated C kinase 1)
- ZNF292 (zinc finger protein 292)
- HSP90AA1 (heat shock protein 90 alpha family class A member 1)
- RNF145 (ring finger protein 145)
- P4HB (prolyl 4-hydroxylase subunit beta)
- RPS6 (ribosomal protein S6)
- CLDN4 (claudin 4)
- FOSL1 (FOS like 1, AP-1 transcription factor subunit)
- CCND1 (cyclin D1)
- ADAM9 (ADAM metallopeptidase domain 9)
- PPDPF (pancreatic progenitor cell differentiation and proliferation factor)
- EGR1 (early growth response 1)
- KRT7 (keratin 7)
- FXR1 (FMR1 autosomal homolog 1)
- DTNA (dystrobrevin alpha)
- SLC2A1 (solute carrier family 2 member 1)
- RPL28 (ribosomal protein L28)
- ZFP36L1 (ZFP36 like 1 zinc finger CCCH-type)
- LDHA (lactate dehydrogenase A)
- YBX1 (Y-box binding protein 1)
- ISG15 (ISG15 ubiquitin like modifier)
- PCBP2 (poly(rC) binding protein 2)
- TAPBP (TAP binding protein)
- DYRK1A (dual specificity tyrosine phosphorylation regulated kinase 1A)
- TMEM165 (transmembrane protein 165)
- TEAD1 (TEA domain transcription factor 1)
- RPS8 (ribosomal protein S8)
- USP3 (ubiquitin specific peptidase 3)
- RHOA (ras homolog family member A)
- RPS23 (ribosomal protein S23)
- RPS25 (ribosomal protein S25)
- ATP5F1B (ATP synthase F1 subunit beta)
- ITCH (itchy E3 ubiquitin protein ligase)
- ZSWIM6 (zinc finger SWIM-type containing 6)
- S100A6 (S100 calcium binding protein A6)
- PHLDA1 (pleckstrin homology like domain family A member 1)
- WASF2 (WASP family member 2)
- RPL27A (ribosomal protein L27a)
- ERBIN (erbb2 interacting protein)
- SRSF3 (serine and arginine rich splicing factor 3)
- JUP (junction plakoglobin)
- FUT8 (fucosyltransferase 8)
- NFKBIA (NFKB inhibitor alpha)
- RPS12 (ribosomal protein S12)
- WAC (WW domain containing adaptor with coiled-coil)
- BRWD1 (bromodomain and WD repeat domain containing 1)
- FHIP1A (FHF complex subunit HOOK interacting protein 1A)
- HNRNPC (heterogeneous nuclear ribonucleoprotein C)
- TBL1XR1 (TBL1X/Y related 1)
- SEC24D (SEC24 homolog D, COPII component)
- EIF4G2 (eukaryotic translation initiation factor 4 gamma 2)
- PFN1 (profilin 1)
- GARS1 (glycyl-tRNA synthetase 1)
- DLG1 (discs large MAGUK scaffold protein 1)
- SLC2A3 (solute carrier family 2 member 3)
- PFKFB4 (6-phosphofructo-2-kinase/fructose-2,6-biphosphatase 4)
- DHFR (dihydrofolate reductase)
- COPA (coat protein complex I subunit alpha)
- RBPJ (recombination signal binding protein for immunoglobulin kappa J region)
- AGRN (agrin)
- RPS13 (ribosomal protein S13)
- AKAP9 (A-kinase anchoring protein 9)
- ENO2 (enolase 2)
- TFG (trafficking from ER to golgi regulator)
- TRAM1 (translocation associated membrane protein 1)
- FBXO11 (F-box protein 11)
- RPL37 (ribosomal protein L37)
- STRN3 (striatin 3)
- ARIH1 (ariadne RBR E3 ubiquitin protein ligase 1)
- GPBP1 (GC-rich promoter binding protein 1)
- RPL11 (ribosomal protein L11)
- SEMA3A (semaphorin 3A)
- SH3BGRL3 (SH3 domain binding glutamate rich protein like 3)
- TAGLN2 (transgelin 2)
- ARID4B (AT-rich interaction domain 4B)
- CAPN1 (calpain 1)
- RAI14 (retinoic acid induced 14)
- RCOR1 (REST corepressor 1)
- RPL5 (ribosomal protein L5)
- PLSCR1 (phospholipid scramblase 1)
- LY6E (lymphocyte antigen 6 family member E)

Gene list: Uridine_NCI-H2347
Uridine perturbation in NCI-H2347 cell line (Tahoe Therapeutics)
